Organism: Homo sapiens
Source: Enrichr library LINCS L1000 Chem Pert
Set type: genes differentially expressed after treatment with a drug or compound
Resource: https://clue.io/

Up-regulated or higher (106):
AASS, ABR, ACO2, ACTL7A, ADAMTS7, ALDH1A2, AMDHD2, ANGPT2, ANKRD10, ARID5B, ASCC3, AURKA, BCAR3, BEX4, C11orf71, CA14, CALU, CARMIL1, CCDC59, CCKAR, CEP76, CHAC1, CHD7, CLCNKB, COL10A1,
COL2A1, CPD, CRBN, CTTN, CUL4B, CXCL11, CYP4A11, DHRS7, DKFZP434A062, DNMT1, DTX2, DYNLT3, EFHD1, EHBP1, ENDOU, EPB41L2, FGA, FRY, FSD1, GPRASP3, GRIN1, GRK4, GSTM2, GUF1, HNF4G,
HOXB8, HUS1, IFNA14, IFNW1, IFT74, IL16, IL17RC, ITPR1, JAG2, JPT2, KAZN, KIR3DL1, KLHL26, LAMB4, LAP3, LSM14A, MPP3, MTCL1, NMT1, NOX4, NPHP4, NPM1, NR3C1, NR4A2, NRIP3,
NSDHL, OGFRL1, OPRM1, OR10J1, PHKA1, PLCE1, PPARG, PRCP, PRKCI, PTPRJ, QKI, RELB, SFRP1, SLC26A1, SQOR, TAFAZZIN, TBC1D9, TDRD3, TFCP2, TG, TIMP3, TMT1A, UGCG, ULK2, USP15,
VCL, ZNF10, ZNF132, ZNF821, ZNF83, ZNF862

Down-regulated or lower (90):
- AAK1 (AP2 associated kinase 1)
- ADAMTS2 (ADAM metallopeptidase with thrombospondin type 1 motif 2)
- AP3S2 (adaptor related protein complex 3 subunit sigma 2)
- ASS1 (argininosuccinate synthase 1)
- ATF6 (activating transcription factor 6)
- ATP5PO (ATP synthase peripheral stalk subunit OSCP)
- BEND5 (BEN domain containing 5)
- BIRC2 (baculoviral IAP repeat containing 2)
- BMP2K (BMP2 inducible kinase)
- BMP5 (bone morphogenetic protein 5)
- BMP7 (bone morphogenetic protein 7)
- BSPRY (B-box and SPRY domain containing)
- BUB1 (BUB1 mitotic checkpoint serine/threonine kinase)
- C19orf53 (chromosome 19 open reading frame 53)
- CALM1 (calmodulin 1)
- CALML4 (calmodulin like 4)
- CALR (calreticulin)
- CAPRIN2 (caprin family member 2)
- CASP3 (caspase 3)
- CASP7 (caspase 7)
- CCDC85B (coiled-coil domain containing 85B)
- CD59 (CD59 molecule (CD59 blood group))
- CDC14A (cell division cycle 14A)
- CDK10 (cyclin dependent kinase 10)
- CENPC (centromere protein C)
- CEP57 (centrosomal protein 57)
- CFAP298 (cilia and flagella associated protein 298)
- CHKA (choline kinase alpha)
- CLTA (clathrin light chain A)
- COG7 (component of oligomeric golgi complex 7)
- COL11A2 (collagen type XI alpha 2 chain)
- CORO1A (coronin 1A)
- CR2 (complement C3d receptor 2)
- CREBBP (CREB binding lysine acetyltransferase)
- CRYBB1 (crystallin beta B1)
- CSPG5 (chondroitin sulfate proteoglycan 5)
- CYP3A43 (cytochrome P450 family 3 subfamily A member 43)
- DCAF6 (DDB1 and CUL4 associated factor 6)
- DEPDC5 (DEP domain containing 5, GATOR1 subcomplex subunit)
- DLD (dihydrolipoamide dehydrogenase)
- DLK2 (delta like non-canonical Notch ligand 2)
- DNAH3 (dynein axonemal heavy chain 3)
- DNAJC22 (DnaJ heat shock protein family (Hsp40) member C22)
- DNTTIP2 (deoxynucleotidyltransferase terminal interacting protein 2)
- DPM3 (dolichyl-phosphate mannosyltransferase subunit 3, regulatory)
- DYNLL1 (dynein light chain LC8-type 1)
- EEF1D (eukaryotic translation elongation factor 1 delta)
- EGR1 (early growth response 1)
- EML3 (EMAP like 3)
- ERN1 (endoplasmic reticulum to nucleus signaling 1)
- ESRP2 (epithelial splicing regulatory protein 2)
- ETV6 (ETS variant transcription factor 6)
- FH (fumarate hydratase)
- FPGS (folylpolyglutamate synthase)
- FPGT (fucose-1-phosphate guanylyltransferase)
- GAPDH (glyceraldehyde-3-phosphate dehydrogenase)
- GDI2 (GDP dissociation inhibitor 2)
- GRN (granulin precursor)
- HFE (homeostatic iron regulator)
- HGFAC (HGF activator)
- HMGCS1 (3-hydroxy-3-methylglutaryl-CoA synthase 1)
- HSPH1 (heat shock protein family H (Hsp110) member 1)
- HUS1 (HUS1 checkpoint clamp component)
- IFNA2 (interferon alpha 2)
- KANSL1L (KAT8 regulatory NSL complex subunit 1 like)
- LPGAT1 (lysophosphatidylglycerol acyltransferase 1)
- MELK (maternal embryonic leucine zipper kinase)
- NCK2 (NCK adaptor protein 2)
- NOP14-AS1 (NOP14 antisense RNA 1)
- NPEPL1 (aminopeptidase like 1)
- NRAS (NRAS proto-oncogene, GTPase)
- NREP (neuronal regeneration related protein)
- PAFAH1B3 (platelet activating factor acetylhydrolase 1b catalytic subunit 3)
- PCMT1 (protein-L-isoaspartate (D-aspartate) O-methyltransferase)
- PLPP1 (phospholipid phosphatase 1)
- PPP1R13B (protein phosphatase 1 regulatory subunit 13B)
- PRKACA (protein kinase cAMP-activated catalytic subunit alpha)
- RASGRF1 (Ras protein specific guanine nucleotide releasing factor 1)
- SCAND1 (SCAN domain containing 1)
- SINHCAF (SIN3-HDAC complex associated factor)
- SLC35F6 (solute carrier family 35 member F6)
- SMNDC1 (survival motor neuron domain containing 1)
- STK10 (serine/threonine kinase 10)
- STX1A (syntaxin 1A)
- TCF12 (transcription factor 12)
- TIMM9 (translocase of inner mitochondrial membrane 9)
- TLR4 (toll like receptor 4)
- VCAN (versican)
- YWHAE (tyrosine 3-monooxygenase/tryptophan 5-monooxygenase activation protein epsilon)
- ZNF586 (zinc finger protein 586)

Set: CPC006 WSUDLCL2 6H-narciclasine-10.0
